Gene set: Accumbens Somatostatin Interneurons Cocaine GSE116484 1
Species: Mus musculus
Database: Enrichr library RNAseq Automatic GEO Signatures Mouse
Study: GSE116484
Set type: genes differentially expressed between conditions of a GEO RNA-seq study

Up-regulated or higher (250):
Zbed6, Frem2, Plxnc1, Tcf7l2, Tdrkh, Irf2bp2, Cdc42ep1, Zbtb47, Rbm12, Bax, Rer1, Sgpp1, Tpt1-ps3, Slc38a10, Plekhg4, Dusp26, Rnpep, Cops5, Bcl6, Tbccd1, Eif4e3, Dennd11, Mzt2, Nme6, Acot6,
Ccdc149, Bgn, Api5, Mcts1, Gm17085, Dnai4, Togaram2, Map2k5, P3h1, Crb2, Bmper, Dach1, Chchd7, Themis2, Mrpl28, Fsd1l, Arhgap12, Gm15740, Gm13302, Zbtb35, Lgals8, Gm12543, Acan, Mycn, Hscb,
Nr4a1, Klhl24, Fkbp14, Fam114a2, Copz1, Acbd5, Slc18b1, Gtf2f2, Pds5a, Gpr87, Uqcrfs1, Rpl11, Stam, Ugp2, Ppl, Taf8, Fbxl12, Aldh2, Commd4, Psmb3, Eno3, Tex2, Rnf227, Supv3l1, Ighm,
Gm14418, Gca, Camk2n2, Zfp324, Armcx6, Brk1, Angel2, Kctd13, Ghrl, Gm12889, Pcgf1, Cfap100, Sap30l, Spint2, Ddb2, Rbm7, Oard1, Pdcl3, Ipo5, Rimbp3, Ralgds, Zfp202, 4933428G20Rik, Gm14212, Pgam2,
Zfp703, Chordc1, Kmo, Pxk, Laptm4b, CR974586.1, Fnip1, Maged2, Tmem126a, Pdf, Nme5, Gm28043, Mettl9, Ctns, Mtfr1l, Tmem167b, Fem1c, Syndig1l, Csrnp2, Taf4b, Sh3gl1, Sspn, Tasp1, Dynlt3, Gm3002,
Kin, Zfp641, Ipo8, Rnf19b, Bhlhe40, Ift54, Dedd, Cfap157, Ttc23, Rell1, Spata31f1d, Psmd6, Adgrf5, Nop10, Cmtm3, Cfap47, Det1, Mea1, Rpl14-ps1, Susd1, Chchd1, Gm12804, Fdx2, Ifih1, Dusp28,
Mtmr3, Plch1, Zfp397, Polr2k, Il17d, Zfp968, Gm9843, Abhd8, Prmt1, Cebpb, Pdcd7, Serp1, Ift43, Rps21, Gm16588, 1500009L16Rik, Cables1, Gm43704, Hira, Zcwpw1, Dlst, Jade1, RP23-354L15.1, Nanos1, Rnpepl1,
Nop14, Nfkb1, Fmo2, Ptgs1, Ablim3, Gm15645, Ubxn8, Bbs12, RP23-328F3.4, Parp11, Fsip1, Dnah7c, Garre1, Eif2b1, Cdk2ap1, Ccdc38, Crem, Matcap2, Slc19a2, Nck1, Eps8l1, Nlrp9c, Gm15780, Ap3m1, Ptrh2,
Spryd7, Ccdc162, Ndufb4c, Dnajc14, Ndufs6, AU022252, Frmd6, Crlf2, Tle4, Cchcr1, Zfp36l1, Ankrd12, Scrt2, Capn7, Barx2, Dnajc24, Pisd-ps1, Casc3, Mlst8, Fam220a, Emp2, Bmyc, Ccl25, Abi3, Wbp1,
Gcsh, Rassf5, Nat9, RP24-77E13.4, Ndufa3, Ep300, Atg16l2, Gm17230, Zfp960, Sos1, Nsun5, Lbhd1, Snrpb2, Taf1a, Map3k19, Serpinf1, Etfb, Map4k5, Arf6, Fbxl13, Zscan5b, Ftcd, Phgdh, Stac3, Gm12653

Down-regulated or lower (250):
2610524H06Rik, 4921536K21Rik, Abcb9, Abitram, AC244694.1, Acad8, Acsf3, Actr6, Adarb2, Adat1, Aire, Alyreffm1, Angel1, Ankra2, Ano1, Aqp3, Arel1, Arsb, Arsg, Atp6ap2, B3glct, Bbs10, BC004004, Bcap29, Bpifc,
Brap, Brca1, C1galt1c1, Cadps2, Cbln2, Ccdc148, Ccdc57, Ccdc60, Ccne2, Ccr5, Cd86, Cdh18, Cenpf, Cfap44, Chst10, Cisd2, Clspn, Cnga3, Cpn2, Cpt1c, Csgalnact1, Cyp2j5, Cyp4f15, Cys1, D130052B06Rik,
Dagla, Dctd, Dlc1, Dnajc16, Dnajc3, Ecd, Ecm1, Erich5, Ero1a, Etv3, Fahd2a, Fastkd3, Fbxl14, Filip1, Fntb, Gabre, Gal3st1, Gal3st4, Galns, Gart, Gask1b, Gcdh, Gdpgp1, Gja5, GM11011,
GM11042, Gm13416, Gm14042, Gm15599, Gm17970, Gm18422, Gm18821, Gm2287, Gm29013, Gm44984, Gm5113, Gm5177, Gm6882, Gm8813, Gm9978, Gnpat, Gpr149, Gpr26, Gpr83, Grhl1, Gskip, H4c14, Haus6, Hmcn2, Hs6st1,
Hsdl2, Htr1f, Htra2, Igsf9, Insyn2b, Irag2, Irf1, Itga4, Itpripl1, Katnal2, Katnb1, Kcnh1, Kcnh4, Kctd16, Klf8, Lamb1, Lcp2, Leo1, Lgr6, Lig3, Loxl4, Lrrc56, Mab21l1, Map3k14, Mcrip1,
Med20, Meis1, Mettl26, Mettl5, Mindy3, Mipep, Mmp15, Mphosph10, Mppe1, Mrpl18, Mrps17, Mrps30, Ms4a4b, Ms4a6d, Myh11, Myo3b, Myom2, Napepld, Ncapg2, Ndufs4, Ndufv2, Nhlrc1, Nim1k, Nip7, Nkiras1,
Npy1r, Ntmt1, Nutf2, Nynrin, Ola1, Or4k40, Oser1, Ostm1, Otud3, P4ha3, Pcbp4, Pcca, Pcgf2, Pet100, Pex3, Pih1d2, Plcxd1, Plppr2, Pnkd, Pnma2, Polr1c, Potefam1, Ppfibp1, Pqbp1, Prc1,
Prkg1, Psg23, Psrc1, Ptk7, Qsox2, Rbm22, Rcc1, Reep2, Ric3, Rnf166, Rnf167, Rnf212, Rrh, Sema4a, Serpini1, Sf3a2, Skp2, Slc29a1, Slc35a1, Slc37a1, Slc9a1, Slfn8, Sncaip, Snrpb, Snx16,
Sp110, Spata31f1b, Sptbn5, Srbd1, Sulf1, Sumf1, Syne4, Synpo2l, Synpr, Syt16, Tac1, Tas1r3, Tc2n, Tdp2, Tdrd1, Terb1, Tesc, Tm2d1, Tmco1, Tmed4, Tmem185b, Tmem59l, Tmprss13, Tnfrsf9, Tox2,
Tram1l1, Trim26, Trir, Trpv2, Ttc5, Txnrd2, Vangl1, Vmn1r4, Vmn2r29, Vrk2, Wdhd1, Xkrx, Zbtb21, Zbtb24, Zfand1, Zfp11, Zfp143, Zfp316, Zfp408, Zfp458, Zfp563, Zfp607b, Zfp804b, Zng1, Znhit6
